Organism: Homo sapiens
Source: Harmonizome dataset Tahoe Therapeutics Tahoe 100M Perturbation Atlas
Set type: drug perturbation
Association: gene-drug perturbation associations by differential expression of gene following drug perturbation
Measurement: gene expression by RNA-seq

Increased expression (100):
TGFBI, COL6A3, FN1, SERPINE1, GBE1, HIPK2, LOX, LOXL2, SLC7A2, PDIA3, NAV2, HMGA2, EEF1G, FTH1, P4HB, CDH13, COL5A1, VEGFA, NAV1, SLC39A14, EFNA5, PLOD1, EGFR, PLOD2, EEF2,
MYO1B, PGK1, COL6A2, LDHA, NDRG1, DNER, MYADM, ASAP1, ERGIC1, ANGPTL4, MCL1, ANKRD28, GPC6, RPL35A, ABCA1, ITGA5, DOCK5, MICAL2, STC1, ANKHD1, HLA-B, ABLIM3, SPTBN1, SLC25A37, FNDC3B,
ADM, ADAM12, ZMYND8, RERE, TBC1D8, BTBD9, PID1, SLC38A2, RPL9, UBE2E2, RNF220, MAP4K4, HLA-A, ATP1B3, OSMR, BNIP3, AGO2, BACE2, GANAB, PPP3CC, ESYT2, SFPQ, ATXN1, HM13, PTPRG,
RPS25, AGAP1, DPYD, RPS13, PRICKLE2, CABIN1, MYH9, IL1R1, CDK13, FYN, CD68, ANKRD12, GLRX, IFI6, FAM13A, TBCA, IGF2, PTPRM, INTS6, PITPNC1, POLR2A, PTPN14, NCOR2, TNS1, FLNA

Decreased expression (100):
HSPA5, VIM, TIMP3, TMSB10, COL1A1, IGFBP3, FTL, COL1A2, SPOCK1, INHBA, VCAN, NKAIN3, YWHAZ, PTMA, MARCKS, MT1X, TMSB4X, PABPC1, CALD1, MAP1B, TPM4, ITGB1, IER3, FBN1, EXT1,
ATP13A3, ALCAM, DCBLD2, GOLGA4, AHNAK, EDIL3, TM4SF1, HSP90AB1, CD44, YBX1, CANX, NPM1, ASPH, ZNF292, CALM1, RRBP1, SERPINE2, SPAG9, ZBTB20, SPARC, HSP90B1, TFG, LIMS1, USP3, HDLBP,
LOC112694756, PJA2, SQLE, RPL19, RAD21, IL6ST, ANKRD11, MAP4, CTNNA1, CALM2, LMNA, GARS1, GNAI3, CLINT1, TAX1BP1, QKI, PARP14, P4HA1, ANXA2, GAPDH, FXR1, KLF6, RPL5, COL3A1, RPL18,
ZFAND3, ADAMTS6, PDE10A, CADM1, RLF, NALF1, PRELID2, MRTFA, POSTN, IQGAP1, RICTOR, RNF168, RPL8, ELL2, VCL, SF3B2, LGALS1, S100A6, ITGA2, RPL32, PSD3, KCNMA1, SEMA5A, NAP1L1, EIF1

Gene set: Medroxyprogesterone acetate_HS-578T
Medroxyprogesterone acetate perturbation in HS-578T cell line (Tahoe Therapeutics)
